Organism: Homo sapiens
Source: Enrichr library LINCS L1000 Chem Pert Consensus Sigs
Set type: genes differentially expressed after treatment with a drug or compound
Resource: https://maayanlab.cloud/sigcom-lincs/#/Download

Up-regulated or higher (247):
A2M, ACAA1, ACAT2, ADA2, ADAMTS3, ADIRF, ADRM1, ALDH1A1, ALDH2, ALOX5, ANO1, ANPEP, ANXA3, AQP1, AQP3, ARAP2, ARHGAP29, ARHGEF40, ASRGL1, ATG3, ATP1A2, ATP5IF1, BAMBI, BTBD3, CA2,
CADM1, CALB2, CARD10, CASP2, CCN2, CCNF, CCT6A, CD200, CD93, CDC20, CDC45, CEP170, CFB, CFH, CFI, CHN2, CHODL, CHST15, CHSY1, CISH, CLC, COL9A3, CPS1, CRABP1, CSGALNACT1,
CXCL14, CXCL2, CXCL5, CXCR4, CYB5R2, CYTL1, DDX21, DNM1L, DOCK9, DUSP7, ECHDC3, EDN3, EEF1A2, EEF1D, EIF1AY, EIF5A, ESPL1, EXOSC4, FANCG, FANCI, FARP1, FBXW7, FCGR3B, FGFR1, FKBP1B,
FZD10, G0S2, GALNT6, GFOD1, GNE, GPAA1, GPX1, GRB10, GREM1, HBB, HELLS, HEY2, HMG20B, HNRNPA2B1, HNRNPD, HNRNPR, HTATIP2, HYAL1, HYOU1, ID2, IFRD2, IGF1, IGF1R, IL17RB, INHBA,
ITIH5, KANK1, KCNJ15, KDM5D, KIF20A, KLK6, KRT18, KRT23, KRT8, LAMC2, LAMP5, LANCL2, LIMS1, LPAR1, LRRC41, LSM5, LYZ, MAB21L2, MAEA, MAF, MAOB, MAPK13, MARCKSL1, MCAM, MDFIC,
METRN, MFAP2, MGLL, MMD, MMP1, MMP9, MPPED2, MRPL15, MRPL16, MSANTD2, MT1E, MT1F, MT1G, MT1H, MT1HL1, MT1M, MT1X, MT2A, MTF2, MTUS1, MX1, MYLK, MYRIP, NCOA2, NDUFAF3,
NOLC1, NUP85, OGDHL, OSBPL10, OXA1L, PCNA, PCOLCE, PDGFC, PDLIM4, PELI1, PFAS, PFKFB3, PHLDA1, PIK3C2B, PLCB4, PLIN2, PLK1, PMEPA1, PNKP, POSTN, PPARG, PPP1R16B, PRDX2, PRPF4, PSMB8,
PSMC3, PSMD11, PTBP2, PTEN, PTGER2, PTPRD, PTPRN2, PUF60, PXMP2, RANBP6, RAPGEF2, RRS1, RUFY3, SCD, SCRG1, SEC14L1, SERPINE2, SFRP1, SHC1, SLC12A2, SLC22A4, SLC2A10, SLC30A1, SLC39A8, SMTN,
SNRPD1, SOX9, SPOCK1, SPP1, SRGN, STIMATE, STK10, TACSTD2, TAP1, TESC, TF, TFF1, TFF3, TFPI2, TGFBI, THBS2, TIMP1, TKT, TLE4, TMEM176B, TMT1A, TNFRSF10B, TPBG, TPD52L2, TRIM8,
TRIP13, TRPS1, TUBB4B, TUBG1, TXN, TYMS, UCP2, UNG, USP6NL, VCP, WDTC1, WFS1, WIF1, XPO7, XYLT1, YTHDF1, ZBED2, ZNF395, ZNF551, ZNF586, ZNF587, ZSCAN18

Down-regulated or lower (247):
TPSAB1, GPR88, PEX11A, STEAP1, SLC9A1, CTNND1, RAB38, PEG3, RIPOR2, GABRP, C1R, CCN5, CD2, PGC, LIMA1, SPTSSA, PANK3, FBXO34, SIDT1, TTN, COQ8A, CDH11, NAMPT, MAGED1, KRT15,
E2F2, PER1, SLPI, FABP7, NUP133, TIPRL, LBH, TPSB2, CASD1, CROT, ACTR2, CCL5, ARL6IP5, C2CD2, PLAT, JAG1, GCH1, NR4A3, PACSIN2, LAMA2, ABCC5, QRSL1, SLC7A5, SFRP4, SSB,
APOD, GATA6, KLF2, FBLN1, MXRA7, CPVL, CEACAM6, UBE2L6, SFTPD, PMEL, GFPT2, FTH1, MCTP1, PRELP, S100A9, FMO5, TPM4, HACD3, LCP1, SHOX2, PDGFRA, MUC4, DUSP5, RIOK3, CKM,
ATXN10, CPA3, MAP3K5, PRSS12, UST, GULP1, ARPC1A, IDH1, MAOA, AGR2, SNX3, HSPA8, ITPR1, RADX, JOSD1, COG7, SLC5A6, DKK1, CTSK, SCN3A, ADH1B, TARP, CIAO3, SLC25A36, EMP1,
KRT19, GPRC5A, PAK4, BLNK, CCNB1IP1, EFEMP1, RBFOX2, DUOX2, ABCC3, LITAF, BPHL, FCMR, MREG, NPC2, SCPEP1, LGALS2, STXBP2, IRF6, ATF3, YME1L1, HDAC9, DCN, PSMF1, TCL1A, GAS1,
OPN3, SERPINB3, CD99, KANK2, MEIS2, DAAM1, MYL12B, FCGBP, ENC1, BCAS3, SVIL, GEM, PDP1, CD3D, RGS17, C1S, TIMP3, G3BP1, KRT16, TXNIP, PDE4DIP, KCTD5, TCEAL9, MLF1, AUTS2,
NOTCH3, SSBP2, NR0B1, SGMS1, COBLL1, NUSAP1, PPP4R3A, PRKCB, OSBPL8, ODC1, STON1, NDRG1, PKP1, DPYSL2, STK26, TRIB2, KLF9, TMC5, TNFSF10, DYNC2H1, PERP, FBLN5, TNNC1, KDELR3, AKAP9,
VAMP8, GSDME, PRSS8, DCUN1D4, TENT5A, DLK1, ALDH3A2, PTX3, PPL, DERA, CEP70, FAM3C, ARHGEF18, PMP22, TYR, MICAL2, ATP2B1, EPHA4, CXCL13, SRPX, ARID5B, NUPR1, IFI44L, SERPINB4, DNASE2,
VTCN1, GPNMB, CLDN4, CD19, ITGAE, GSTM3, NCKAP1, CST3, DEPP1, C4BPA, LAPTM4B, UBL3, S100A7, ITGB1BP1, KYNU, AP1S2, LUM, AKR1B10, TTC3, TAX1BP3, CLEC2B, SMC6, MS4A1, CD9, DYRK3,
S100A8, TOX3, HTRA1, PI3, SLC25A14, CD52, GADD45A, TSPAN8, CD79A, TNFAIP3, BLVRB, LTBP1, CITED2, OFD1, GLUL, GPM6B, ATP11B, DHRS2, LYN, MLPH, ATP2C1, AHCYL2

Gene set: ZK-200775
